APTO-253_SW1417
Homo sapiens, Harmonizome dataset Tahoe Therapeutics Tahoe 100M Perturbation Atlas

APTO-253 perturbation in SW1417 cell line (Tahoe Therapeutics)

Set type: drug perturbation
Association: gene-drug perturbation associations by differential expression of gene following drug perturbation
Measurement: gene expression by RNA-seq

Increased expression (100):
HSP90AA1, NCEH1, NEBL, VCL, MACC1, CENPF, TNFRSF21, MYOF, TXNRD1, NFAT5, HIVEP2, MKI67, MYO1E, ABTB2, PCSK5, MAN1A1, ANKRD12, EXT1, PPP6R3, TJP1, TOP2A, EPS8, PDLIM5, ARHGAP26, HM13,
SMAD3, ARHGAP42, WWC1, FNDC3A, SLC12A2, SYNCRIP, NSUN6, SAMD4A, TOM1L2, TRAPPC9, PRELID2, INTS6, RCOR1, ETNK1, ZFAND3, CLTC, SRP54, PTGES2, ARHGEF12, ECT2, CDC42BPA, FZR1, JMJD1C, MALT1, GOLGA4,
YAP1, SMYD3, SIK3, NQO1, TLE4, TPX2, LPP, GBE1, CYB5B, OSBPL10, ATAD2, ASPM, CADPS2, PTPN11, ZSWIM6, HMGN2, VPS13B, LOC102724023, RUNX1, SMAD2, NTRK2, PCLO, EVI5, AURKA, EZH2,
ATP2A2, ACAP2, KIAA0040, ARL15, TGFA, NPM1, ETS1, PIK3R3, SHROOM3, TOP1, LIMS1, CTDSPL, STX5, NLK, PCBP3, ZNF292, FHL2, IRS2, AHRR, LARP4, LIMA1, SLC9A1, SELENOK, CCNYL1, ITCH

Decreased expression (100):
- FTL (ferritin light chain)
- PTMA (prothymosin alpha)
- GAPDH (glyceraldehyde-3-phosphate dehydrogenase)
- RPS6 (ribosomal protein S6)
- TPT1 (tumor protein, translationally-controlled 1)
- RPS25 (ribosomal protein S25)
- MAML2 (mastermind like transcriptional coactivator 2)
- TMSB10 (thymosin beta 10)
- RPS13 (ribosomal protein S13)
- RPL35A (ribosomal protein L35a)
- RPL31 (ribosomal protein L31)
- RPS27A (ribosomal protein S27a)
- RPL37A (ribosomal protein L37a)
- SQSTM1 (sequestosome 1)
- EIF1 (eukaryotic translation initiation factor 1)
- RPS12 (ribosomal protein S12)
- NDRG1 (N-myc downstream regulated 1)
- ZMYND8 (zinc finger MYND-type containing 8)
- RPS21 (ribosomal protein S21)
- RPLP2 (ribosomal protein lateral stalk subunit P2)
- EPCAM (epithelial cell adhesion molecule)
- RPS11 (ribosomal protein S11)
- RPL37 (ribosomal protein L37)
- SLC38A1 (solute carrier family 38 member 1)
- DCBLD2 (discoidin, CUB and LCCL domain containing 2)
- RPL13A (ribosomal protein L13a)
- KRT18 (keratin 18)
- SNTB1 (syntrophin beta 1)
- RPL28 (ribosomal protein L28)
- TPM4 (tropomyosin 4)
- FAT1 (FAT atypical cadherin 1)
- B2M (beta-2-microglobulin)
- RPS3 (ribosomal protein S3)
- PKM (pyruvate kinase M1/2)
- CST3 (cystatin C)
- RPL15 (ribosomal protein L15)
- RPL19 (ribosomal protein L19)
- RPL36A (ribosomal protein L36a)
- HNRNPH1 (heterogeneous nuclear ribonucleoprotein H1)
- RPS17 (ribosomal protein S17)
- PERP (p53 apoptosis effector related to PMP22)
- RPL12 (ribosomal protein L12)
- RPS29 (ribosomal protein S29)
- IER3 (immediate early response 3)
- CCND1 (cyclin D1)
- SCD (stearoyl-CoA desaturase)
- SEMA3B (semaphorin 3B)
- AGAP1 (ArfGAP with GTPase domain, ankyrin repeat and PH domain 1)
- PGK1 (phosphoglycerate kinase 1)
- RPL36 (ribosomal protein L36)
- CADPS (calcium dependent secretion activator)
- HLA-A (major histocompatibility complex, class I, A)
- AHNAK (AHNAK nucleoprotein)
- SPTBN1 (spectrin beta, non-erythrocytic 1)
- RPL23 (ribosomal protein L23)
- HMGA1 (high mobility group AT-hook 1)
- PPDPF (pancreatic progenitor cell differentiation and proliferation factor)
- ARHGAP5 (Rho GTPase activating protein 5)
- RACK1 (receptor for activated C kinase 1)
- EGR1 (early growth response 1)
- RPS24 (ribosomal protein S24)
- KDM3A (lysine demethylase 3A)
- RPL26 (ribosomal protein L26)
- RPS8 (ribosomal protein S8)
- POLR2A (RNA polymerase II subunit A)
- RPL7A (ribosomal protein L7a)
- GNAS (GNAS complex locus)
- PLAUR (plasminogen activator, urokinase receptor)
- LDHA (lactate dehydrogenase A)
- CALM2 (calmodulin 2)
- S100A6 (S100 calcium binding protein A6)
- ARID4B (AT-rich interaction domain 4B)
- RPL38 (ribosomal protein L38)
- ACTG1 (actin gamma 1)
- RPS5 (ribosomal protein S5)
- YWHAZ (tyrosine 3-monooxygenase/tryptophan 5-monooxygenase activation protein zeta)
- ZNRF3 (zinc and ring finger 3)
- RPL5 (ribosomal protein L5)
- ACTN4 (actinin alpha 4)
- RPS15 (ribosomal protein S15)
- KRT8 (keratin 8)
- WSB1 (WD repeat and SOCS box containing 1)
- RREB1 (ras responsive element binding protein 1)
- ARHGAP32 (Rho GTPase activating protein 32)
- AKAP12 (A-kinase anchoring protein 12)
- UBE2E2 (ubiquitin conjugating enzyme E2 E2)
- EIF2S2 (eukaryotic translation initiation factor 2 subunit beta)
- NKD1 (NKD inhibitor of Wnt signaling pathway 1)
- RPL30 (ribosomal protein L30)
- RPL27A (ribosomal protein L27a)
- FTH1 (ferritin heavy chain 1)
- MATR3 (matrin 3)
- ATP9A (ATPase phospholipid transporting 9A)
- ATP1A4 (ATPase Na+/K+ transporting subunit alpha 4)
- LRRFIP1 (LRR binding FLII interacting protein 1)
- KDM7A (lysine demethylase 7A)
- VOPP1 (VOPP1 WW domain binding protein)
- NCOA6 (nuclear receptor coactivator 6)
- RPS20 (ribosomal protein S20)
- BHLHE40 (basic helix-loop-helix family member e40)
